# CPC013 MCF7 6H-s1130-10.0

Organism: Homo sapiens
Source: Enrichr library LINCS L1000 Chem Pert
Set type: genes differentially expressed after treatment with a drug or compound
Resource: https://clue.io/

Up-regulated or higher (51):
- ADA (adenosine deaminase)
- AKAP13 (A-kinase anchoring protein 13)
- AMDHD2 (amidohydrolase domain containing 2)
- APBA1 (amyloid beta precursor protein binding family A member 1)
- ARHGAP33 (Rho GTPase activating protein 33)
- BLTP1 (bridge-like lipid transfer protein family member 1)
- C11orf71 (chromosome 11 open reading frame 71)
- C6orf62 (chromosome 6 open reading frame 62)
- CA4 (carbonic anhydrase 4)
- CACNG4 (calcium voltage-gated channel auxiliary subunit gamma 4)
- CACNG5 (calcium voltage-gated channel auxiliary subunit gamma 5)
- CAPN10 (calpain 10)
- CARMIL1 (capping protein regulator and myosin 1 linker 1)
- CASP6 (caspase 6)
- CCDC59 (coiled-coil domain containing 59)
- CHD8 (chromodomain helicase DNA binding protein 8)
- CLEC7A (C-type lectin domain containing 7A)
- COPZ2 (coat protein complex I subunit zeta 2)
- CTBP2 (C-terminal binding protein 2)
- CYLD (CYLD lysine 63 deubiquitinase)
- DGCR11 (DiGeorge syndrome critical region gene 11)
- EPS15 (epidermal growth factor receptor pathway substrate 15)
- FAIM (Fas apoptotic inhibitory molecule)
- FERMT2 (FERM domain containing kindlin 2)
- GPR107 (G protein-coupled receptor 107)
- GPR22 (G protein-coupled receptor 22)
- GRM5 (glutamate metabotropic receptor 5)
- HBB (hemoglobin subunit beta)
- HDAC6 (histone deacetylase 6)
- HEMK1 (HemK methyltransferase 1, mitochondrial release factors N(5)-glutamine)
- HOMER2 (homer scaffold protein 2)
- HSF4 (heat shock transcription factor 4)
- HSPA13 (heat shock protein family A (Hsp70) member 13)
- IL16 (interleukin 16)
- JPT2 (Jupiter microtubule associated homolog 2)
- KIAA0319L (KIAA0319 like)
- KIF18B (kinesin family member 18B)
- KRT31 (keratin 31)
- LAP3 (leucine aminopeptidase 3)
- MAU2 (MAU2 sister chromatid cohesion factor)
- PDE4DIP (phosphodiesterase 4D interacting protein)
- PRCP (prolylcarboxypeptidase)
- PREPL (prolyl endopeptidase like)
- PTK2B (protein tyrosine kinase 2 beta)
- RPA1 (replication protein A1)
- SH3BP5 (SH3 domain binding protein 5)
- SMNDC1 (survival motor neuron domain containing 1)
- SOX11 (SRY-box transcription factor 11)
- STAMBP (STAM binding protein)
- TM4SF1 (transmembrane 4 L six family member 1)
- UTP14A (UTP14A small subunit processome component)

Down-regulated or lower (37):
- GTF2H3 (general transcription factor IIH subunit 3)
- PSMC6 (proteasome 26S subunit, ATPase 6)
- ABCC6 (ATP binding cassette subfamily C member 6)
- PTK2B (protein tyrosine kinase 2 beta)
- ZNF586 (zinc finger protein 586)
- EGFR (epidermal growth factor receptor)
- HSPH1 (heat shock protein family H (Hsp110) member 1)
- UFM1 (ubiquitin fold modifier 1)
- ARPC4 (actin related protein 2/3 complex subunit 4)
- HHEX (hematopoietically expressed homeobox)
- ATP8B2 (ATPase phospholipid transporting 8B2)
- GJB3 (gap junction protein beta 3)
- CD86 (CD86 molecule)
- PVRIG (PVR related immunoglobulin domain containing)
- ARID3B (AT-rich interaction domain 3B)
- LYRM1 (LYR motif containing 1)
- EIF4A1 (eukaryotic translation initiation factor 4A1)
- PRUNE1 (prune exopolyphosphatase 1)
- NALF2 (NALCN channel auxiliary factor 2)
- COL8A1 (collagen type VIII alpha 1 chain)
- ADH5 (alcohol dehydrogenase 5 (class III), chi polypeptide)
- ARRB2 (arrestin beta 2)
- AAGAB (alpha and gamma adaptin binding protein)
- ACRV1 (acrosomal vesicle protein 1)
- EVA1B (eva-1 homolog B)
- APOC4 (apolipoprotein C4)
- IGHM (immunoglobulin heavy constant mu)
- MELK (maternal embryonic leucine zipper kinase)
- GABBR1 (gamma-aminobutyric acid type B receptor subunit 1)
- DENR (density regulated re-initiation and release factor)
- FPR3 (formyl peptide receptor 3)
- CD3G (CD3 gamma subunit of T-cell receptor complex)
- DUT (deoxyuridine triphosphatase)
- AK5 (adenylate kinase 5)
- FXYD5 (FXYD domain containing ion transport regulator 5)
- DHRS2 (dehydrogenase/reductase 2)
- ARHGAP15 (Rho GTPase activating protein 15)
